Organism: Homo sapiens
Source: Harmonizome dataset GEO Signatures of Differentially Expressed Genes for Viral Infections
Set type: virus perturbation
Association: gene-virus associations by differential expression of gene following viral infection
Measurement: gene expression by microarray

Increased expression (300):
PEX5L, MYO5B, DCAF17, KBTBD6, BCAR1, HOXC10, EPS15L1, HMMR, HSD17B10, TRIM25, ANO3, ECI2, HEMGN, MARCHF3, OR2M4, STAMBPL1, GLYCTK, PTPMT1, SEPTIN2, CPD, STARD4, LINC02897, PRR11, GPR88, SLC4A4,
PSME3IP1, EXOSC3, PRMT2, ITIH4, NECAP2, FLRT3, IFT172, CARD14, ORC6, ALB, MON1A, EFCAB11, AP3D1, GZMK, XAF1, PNPLA5, DRC3, DOCK3, PHTF2, KLRC1, MOAP1, SLC45A2, MTMR9, PRMT1, MAPK10,
ABHD14B, ZBTB7A, PHF20, MISFA, ZC3H15, TJAP1, PTX3, ASPM, ZNF532, LYNX1, PSMA8, GAFA1, ANKRD23, PRC1, TMEM109, TJP3, SCNN1D, LOC643201, SNAPC2, KRABD3, RPA2, LPAR3, IRX2, NUCB1, LOC286071,
SNRNP25, B3GALNT2, C1orf21, DNAH17, SLC8A3, EWSAT1, CFAP300, STUB1, RUSF1, LOC401242, HSF2, FGD4, ALX3, MITF, ZNF235, DNAJB1, MUC19, ROMO1, STAU1, EXOSC5, PPEF2, IL17RD, CREB3L4, PPARA, IFIT3,
FMNL2, GFM2, CADM3, ABCA5, MIR23AHG, HSPB9, ANKRD40, TMX1, HOXA2, ZNF19, GTPBP3, EID1, FAM193A, GDF5, ANKLE1, ZC3H12C, FAM124B, SKIC2, CKAP2, IL6, ST8SIA6, ZC3H7A, SPINK7, TADA1, DHX8,
RUVBL2, ZSCAN29, ALG2, IL23A, PVRIG, SSTR3, PABPC4L, OSGIN1, YY1, POLD4, FCF1, RPS6, RSPH3, KLF4, SLC16A9, CRIP2, MRPS24, SKP1, PRDX1, INPP5J, PGA3, C2orf81, PRSS46P, DPEP3, BDKRB1,
PKDREJ, COL21A1, BNIP2, ABLIM3, NHLRC1, CCDC166, KEAP1, SCAF4, MFSD8, ZDHHC2, PART1, CBX5, ABCD1, TRMU, PNMT, SLC39A10, PKNOX1, ZBTB7B, PSMC4, SMTNL2, SIDT2, SLC35D2, MYO5A, ATXN7L1, PPP2R5E,
BCL2L2, FAAH2, THAP1, SNTG2, OXSM, SLC35H1, ASAP1-IT1, RSAD2, EIPR1, P2RY13, C18orf54, WNT10B, ZNF652, C21orf58, ASH1L-AS1, CLDN18, CILP2, SPON1, PSMF1, LIN37, DAPK3, ZSCAN10, ELAC2, SLC1A6, C2CD2,
NR4A1, LTB, PMS2P4, RABGAP1, TEX44, TTC3, N4BP1, MT2A, KANK1, CCDC102A, G6PD, RICTOR, STAC3, NAPEPLD, CDKN2D, ABCA1, PDZK1, PELI2, KLHL36, SPEF1, CHST11, RPS10, PRKAB1, RIMBP3, ZNF726,
MMAB, OAS3, LCORL, GDF3, TXLNA, IFT56, ARMCX4, NXF5, RAC3, MAGEA4, ZFX, BMP2, CCDC144BP, UBE2V2, MUC13, DAG1, THAP7, CTNNBIP1, SIGMAR1, OXSR1, KCNN1, TIPE3, LRRC52, NECTIN2, ADM2,
ZCCHC13, PRKG2, GPR15, ZNF605, RNASE10, ARHGAP32, PHOX2B, KPNA3, PHC2, NKAP, USP37, KIF3B, SMS, THY1, GATA3, STK11IP, RHEBL1, TMEM196, MOG, MSH5, HAT1, SCG2, HCN3, SLC4A5, PGC,
OTUD3, SMARCA2, STRN4, NEXN, HMGCS1, RECK, PRSS58, RDH16, CNOT8, KICS2, VIP, SLC12A3, DOCK1, BPI, NOP10, POLR2G, SLC25A36, AXL, SEC61A2, PECAM1, TOPORS, DCLRE1B, GOLGA8A, PUS7, SPTB

Decreased expression (300):
SNAI3 CAT KDELR2 SYNJ1 GTF3C5 RADX SLURP1 UXT PCBD2 RSBN1L ATG7 CDC45 CBLIF CYRIB TMEM215 GRIN3B ZNF264 CMTM1 RPL10 CAVIN2 CILK1 PEX19 PURB GPR84 PGAM5
DMBT1 DENND3 ARL1 SHH LIG4 FLJ25715 ZNF609 CYP4F8 ETFA SDC3 BLK RGS19 PGAP2 ECE1 CCDC120 ZNF775 MOCS1 PFKFB2 NUDT12 TRIM24 KAT2B RCC1L MACROH2A2 EIF5 FA2H
TBC1D22B PRNT TNNT3 CWH43 SLC25A12 CDC26 CRB1 VTCN1 ASAP2 MTHFS EML5 HDC CMTM5 SCUBE3 NDUFS4 GABBR2 SNX27 LINC02907 VSIG10 TSLIG3B KRT86 TKT NDST2 SH2D3A HAO2
FUT7 DIAPH3 FOXQ1 ADNP DYNC2LI1 MAPT DNAJB7 CYP26A1 REXO4 LOC91450 SNAP25 KRT33B PPP3CA TWSG1 SDC2 OTUD5 CLEC4D POM121L9P HDAC9 NDUFAB1 KRT31 SLC18A2 SAMD10 METTL16 EPHX2
NOSIP CHDH CIZ1 PPP1CA ROM1 FURIN LIX1 CDC25C YARS1 LOC338963 RAMP1 BLCAP SCUBE1 LINC02210 ZNF282 FUT8 GMEB2 URGCP TCERG1L ASIC1 MYOT B4GALNT4 CCP110 GABARAPL1 FAM3D
DRC9 HOXB8 GALNT4 KANK2 SOWAHD FLOT1 CPSF7 ZFAND4 VNN1 NXPH1 MCMDC2 DONSON ORC4 SOX2 LSM7 FDCSP SRPRB TMTC1 SLC52A2 ATP23 NKIRAS1 MFAP5 BMP3 CCDC170 HLA-DMA
MRPL47 ZNF780B KCNK5 BRMS1L DUT MTBP GRWD1 HYAL4 CREB3 DOK2 SCG5 PTCHD1 SLITRK6 EHMT2 CYP4F11 MSLN LRRN1 LRP6 MYF5 SDHA XKRX RAD21 NOC4L TMEM128 PARM1
DDX25 PPP1R8 RBM14 SFTPB ZNF331 RBP3 DMRTC2 ZNF134 NEURL4 EBI3 SLC1A5 SSBP3 L2HGDH DLEU2 SLC12A9 GNAO1-AS1 SPPL2B SDCCAG8 CMIP ZNF181 CSH2 ALDH1L2 FANCC ERBB4 HS3ST3A1
SERGEF IFT122 COX7B2 CCDC97 FYB1 RIMS3 TMEM18 KIAA1958 HPS6 MCPH1 TMEM9B FAM13B PDE11A NR2E3 RFLNA CD248 LRRD1 NFE2L1 MAPKAPK2 CXCL10 USP11 ZMYM6 KREMEN1 SAMM50 PEX5
DMRTA2 PCK2 PPP4C SRCIN1 HYI CCN5 SPAM1 ZPBP GRAMD2A MARK1 FAM3C ZFP28 PIGQ AKT1S1 STK32A RAPGEF3 BUD23 CAMSAP3 FEM1C SUGT1P3 ARHGEF5 FKBPL DENND2B ST13 TAS2R60
FOXO1 RBFOX2 RPAIN SNURF NUP62 ANLN ST3GAL5 NKAIN1 CCL2 MKNK1 HRAS BEND7 HECTD4 MASP1 HK1 RBBP5 HTR4 SLC22A2 NDRG3 RPN1 ATIC SYT7 COX6B2 TMEM147 UAP1
HNRNPH2 SPOPL OR52L1 TASL OR8G1 PHF1 IFT70B LINC01565 LYSMD1 KCNIP2 LAT2 CDC42BPA CCDC51 GARIN1B RRP1 IL38 OR2T1 PABPC4 EHMT1 VRK1 FUCA1 TAAR8 MTG1 ARMCX2 VAMP8

Gene set: icSARS CoV_30Hour_23365422_GSE33267
Study: GSE33267
Link: http://www.ncbi.nlm.nih.gov/geo/query/acc.cgi?acc=GSE33267
